Organism: Homo sapiens
Source: Harmonizome dataset NIBR DRUG-seq U2OS MoA Box Gene Expression Profiles
Set type: drug perturbation
Association: gene-drug perturbation associations by differential expression of gene following drug perturbation
Measurement: gene expression by RNA-seq

Increased expression (90):
RPLP1 RPS21 RPS27 ROMO1 RPL37 RPL38 C19orf33 RPS29 NDUFA9 RPL37A RPS19 UQCR11 TMEM9 ATP5F1E COX8A S100A9 COX6B1 NAA38 UBB RPLP2 RPS15 FAU RPL18 MTLN POLR2L
C12orf57 PHPT1 RPS3 TFDP1 MT1E RPL18A NDUFB7 TMSB10 RPL35A S100A6 MZT2B RPL28 VPS28 RPL36 RPL35 MDH2 SSR4 UBC HSPA8 RPS9 MZT2A MRPL14 CCNI RPL41 LAMTOR4
FES GUK1 GSTP1 ANAPC11 COX5B UBA52 S100A2 AURKAIP1 TMEM109 TMA7 TBCB MYL12B BCL7C ZNHIT1 ZNRD2 ELOB RPL32 TSTD1 RPSA NF2 SELENOM CENPX UQCR10 NME1 NDUFA11
RPS28 SNRPD2 SERF2 LSM7 YIF1B DDTL HSD17B10 ATP5MF NDUFA2 SCAND1 RPS26 ATP5ME UBL5 CISD3 SIVA1

Decreased expression (26):
RBPJ, NFKBIA, LRRC37B, FHL2, SPG21, MYL6, RPL11, ALDH9A1, CKAP4, TOR1B, PMEPA1, MAGED1, TUBB6, RXYLT1, ARPC1A, MAEA, RBM15B, RNPS1, ACTN1, KPNB1, HRNR, NAXD, GOLGA4, UBAC1, SF3B6,
YBX1

Gene list: AC-57-ZF49_0.1uM
Dose=0.1uM, SB 221284, 5-HT2C Antagonists;5-HT2B Antagonists targeting CYP2D6 (Novartis, 443389)
Link: https://pubchem.ncbi.nlm.nih.gov/compound/443389
